Cerivastatin
Homo sapiens, Enrichr library LINCS L1000 Chem Pert Consensus Sigs

Set type: genes differentially expressed after treatment with a drug or compound
Resource: https://maayanlab.cloud/sigcom-lincs/#/Download

Up-regulated or higher (246):
ABCA5, ABCC3, ACAT2, ACD, ACSL1, ADGRG1, ADGRG2, AGR2, AHNAK2, AKR1C2, APOD, AREG, ARHGEF3, ASAP2, ASXL2, ATP8A1, ATP8B1, ATP9A, ATXN7, AUTS2, AZU1, BCAS1, BPIFA1, BTG1, CA12,
CACNA2D2, CAMK2N1, CAV2, CCL19, CCNG2, CD37, CD55, CD63, CDC25B, CDH1, CDK14, CERS6, CHD9, CHIC2, CHRDL1, CLIC3, CLIC4, CLU, CNIH4, COL16A1, COL4A3, COL9A3, CORO1A, CPT1A, CREB3L2,
CRISP3, CTBP2, CTSC, CXADR, CXCL13, CYBA, CYFIP2, CYP51A1, DACH1, DCAF7, DDIT4, DEFB1, DEGS1, DHCR24, DHCR7, DHRS2, DIP2A, DMAC2L, DPYSL2, DSP, DST, DUSP5, ENPP1, EPS8, ERMP1,
FABP4, FADS1, FADS2, FBN2, FBXW12, FDPS, FGG, FLRT3, FN1, G0S2, GFRA1, GM2A, GNAQ, GNPTAB, GOLGA8H, GPNMB, GPR137B, GREB1, GSE1, HAUS2, HERPUD1, HMG20B, HMGCR, HMGCS1, HOPX,
HP, HS3ST3A1, HSD17B7, IDH1, IDI1, IL1B, INPP5F, INSIG1, IRF9, IRS2, KCNJ15, KCTD3, KDM3A, KIF14, KLC1, KLF6, KLHDC10, KLK11, KMT5B, LAMA2, LAMA3, LLGL2, LONP2, LPCAT1, LSS,
LXN, LYST, MAGED2, MATN2, MED13, MGP, MICAL1, MID1, MKNK2, MLPH, MSMO1, MSN, MT1X, MUC5B, MVP, NAV2, NBEA, NBPF10, NDRG1, NEBL, NELL2, NOTCH2NLA, NPC1, NPEPL1, NPIPB3,
NPTN, NPTX2, NR3C1, NR4A2, NRIP1, NSDHL, NUPR1, NVL, OLFM1, OPN3, OXTR, P4HTM, PAEP, PANK3, PBX1, PBX3, PCP4, PDCD4, PEG10, PERP, PLCB4, PNRC1, POLR1B, PRKAR1A, PRR11,
PRTN3, PTPRE, RAP1GAP, RARRES1, RASSF4, RBM3, RELB, RET, RHOB, RNF128, RNF43, ROBO1, S100A11, SCD, SCG5, SCNN1A, SEL1L3, SEMA3A, SEMA3B, SERPINA1, SERPINB6, SFTPA2, SFTPB, SGCE, SGK1,
SIX1, SLC24A3, SLC39A6, SLC7A11, SLCO4C1, SPARC, SPINT1, SPOCK2, SQLE, ST6GALNAC2, STAR, STK10, SUCO, TACC2, TAOK1, TES, TFF1, TGFA, THBS4, TM7SF2, TM7SF3, TMEM45A, TMX4, TOM1L1, TOX3,
TRIOBP, TRPS1, TSC22D3, TUBA1A, TXNIP, VPS13B, WDTC1, WIPI1, XYLT1, YPEL5, ZBED2, ZBTB20, ZKSCAN1, ZMIZ1, ZMYND8, ZNF160, ZNF331, ZNF586, ZNF611, ZNF721, ZNF91

Down-regulated or lower (246):
ACKR3, ADA, ADAMTS5, ADCY7, ADGRL2, ADM, AHSA1, ANKRD46, APLP1, APOB, APOL1, ARF3, ARID5B, ASPN, BAG3, BAZ1A, BEX3, BID, BLMH, BOP1, CA11, CA2, CALM3, CAPZA1, CASP8,
CBS, CCL8, CCNB1, CCNC, CCND1, CCNE1, CD163, CD74, CDC20, CDC25A, CDC42, CDC7, CDK1, CDK2AP1, CHEK1, CHORDC1, CIAPIN1, CLP1, CLTB, CNN3, COL3A1, COL6A2, CP, CPSF1, CRKL,
CTDSP2, CTSS, CYC1, CYP2C9, DAAM2, DDX23, DDX60, DIMT1, DIPK1A, DKC1, DLGAP5, DLX5, DNAAF5, DNAJA1, DNAJA3, DUOX2, EDNRB, EFHD1, EGLN3, EIF1AY, EIF5B, ELN, EMX2, ENAH, ENPP2,
ERBB4, ERBIN, ETNPPL, EVI2A, EXOSC4, EXT1, F13A1, FABP7, FAM171A1, FBXL12, FEZ1, FOLR1, FPGS, FST, GABRP, GBP1, GEMIN6, GIMAP4, GIMAP6, GJA1, GLIPR1, GLUD2, GNAS, GOLM1, GPRC5B,
GRIA2, HAT1, HBB, HEPH, HERC5, HEY2, HIC2, HLTF, HMGCS2, HNMT, HOXB7, HPF1, HPGD, HPSE, HSPA4, HSPB7, HSPH1, ID3, IFI44, IFIT1, IFIT5, IFITM3, IGF2BP3, IL13RA2, IPO13,
ISG15, JCHAIN, KDM5D, KLHL21, LBP, LECT2, LEF1, LGR5, LIMCH1, LMNB1, LSM6, LUM, MAD2L1, MAGEA3, MAGEA6, MAL, MECOM, MEIS2, MELK, MFAP2, MICB, MN1, MRPL20, MRPS30, MSX1,
MYBPC1, NDRG2, NINJ2, NOL6, NPR3, NR1H2, NRGN, NUP107, NUP155, OAS2, ODC1, OLFML3, OSBPL11, P4HA1, PAICS, PARP2, PBK, PDE2A, PDGFRA, PEA15, PFN2, PLAC8, PLBD1, PLTP, PMM2,
PMP22, PNMA8A, PODXL, POLE2, PPP1R3C, PRAME, PRIM1, PRKD3, PSMA4, PSMA5, PSMC6, PTPRM, PUF60, PYCR3, RAD54B, RAMP1, RESF1, REXO2, RFC4, RHOBTB3, RNASE1, RPA3, RPS4Y1, RRP7A, S100A8,
S1PR1, SCD5, SCGB1D2, SCGB2A1, SERPINB5, SKP2, SLC39A4, SLCO1B3, SLIRP, SLN, SNRPD3, SOHLH2, SORBS3, SOX17, SPDL1, SPON1, SS18L2, SUB1, SYNCRIP, SYNM, TCEAL9, TMEM126B, TMEM158, TMEM70, TMPO,
TNFAIP2, TNFSF4, TOP2A, TPD52, TRIAP1, TRIP13, TSC22D2, TWIST1, UGT2B15, UGT2B17, UGT2B28, UNG, USP1, VPS28, VTCN1, WLS, ZBTB18, ZEB1, ZFHX4, ZNF281, ZNF395
